# GSE162276 2 V 0 ROSIGLITAZONE MOUSE

Organism: Mus musculus
Source: Enrichr library RummaGEO DrugPerturbations 2025
Set type: genes differentially expressed after treatment with a drug or compound
Resource: https://rummageo.com/

Up-regulated or higher (365):
Abcd1, Acly, Acss2, Adam11, Adamts6, Adi1, Adissp, Adra1b, Agap2, Agmat, Agxt2, Akr1d1, Alas2, Alb, Aldh16a1, Aldh1b1, Aldh1l1, Aldoc, Ambp, Ankrd33b, Anks1b, Antxr2, Apoa4, Apoc2, Apoc3,
Apoc4, Apof, Apoh, Apom, Aqp8, Arf6, Arhgap26, Arhgef16, Arhgef19, Arl6ip5, Arrdc2, Arsg, Ass1, Atg4a, Atg9a, Atl3, Atosa, Atp1a1, Atp1b1, Atp2b2, B2m, Bcl2l14, Bco1, Bhmt2, Bmp1,
C1ql4, C2cd2, C8b, C8g, Ca8, Cald1, Calm2, Calml4, Camk1d, Camk2b, Card14, Casp3, Cbln3, Ccdc43, Cd46, Cdh18, Cdh2, Cdhr2, Cdhr5, Cep44, Chrna4, Cib2, Cideb, Cited2, Cks2,
Cndp1, Cntnap1, Col5a3, Coq8a, Cpn2, Creb3l3, Cstb, Ctsh, Ctsl, Cyp2r1, Cyp51, Cystm1, Dexi, Dhcr7, Dhfr, Dhrs1, Dmgdh, Dnajc22, Dnph1, Dntt, Dpp4, Dpyd, Dspp, Dynlt3, Eapp,
Ell3, Elovl2, Enpep, Ephb2, Erc2, Espn, Erf, Ethe1, Etnppl, Evi5, Extl1, F10, F12, F2rl1, F7, Fads1, Fads3, Fam131c, Fam3d, Fam8a1, Fbxl3, Fbxo34, Fgfr4, Fn3k, Fndc4,
Foxl3, Foxp4, FTL, Fuca1, Fyb2, Gabbr2, Gamt, Gas2, Gas6, Gc, Ghrl, Gimd1, Gipc2, Gm2a, Gna14, Gnat1, Gnmt, Gpam, Gpc1, Gpc4, Gpr12, Gprc5c, Grb14, Gria3, Gsdmd,
Gss, Haao, Habp2, Habp4, Hapln4, Haus8, Hcrtr2, Hebp1, Hgfac, Hjv, Hmgcr, Hoga1, Hpx, Hs3st6, Hs6st1, Hsd11b1, Hsd17b13, Hsd17b7, Idnk, Ikbkb, Il17ra, Inpp5f, Insig1, Itgb1bp1, Iyd,
Kcp, Khk, Klhdc3, Lage3, Lancl1, Large1, Lasp1, Lect2, Lgals8, Lgr4, Loxl4, Lrrc3, Lrtm1, Lsr, Ly6e, Lzts3, Man2b2, Map3k13, Gckr, Mapt, Mas1, Masp1, Mbl2, Meiob, Mfsd1,
Mgam, Mims2, Mkrn1, Mkrn2os, Msmo1, Msrb1, Mvb12a, Mvk, Myh10, Ndst1, Necab1, Nfyb, Nit2, Notch2, Cnp, Nqo1, Nqo2, Nrn1, Nsdhl, Ntn3, Ociad2, Olfm3, Os9, P2rx4, Pah,
Parp16, Pcsk9, Pcyox1, Pcyt1a, Pdlim1, Pecr, Pemt, Perp, Pgcka1, Pglyrp2, Pgm3, Pgpep1, Phldb3, Pi4k2a, Pipox, Pla1a, Plin3, Pls1, Plxnb1, Pm20d1, Pnpo, Polr3g, Pparg, Ppib, Ppp1r21,
Prdx4, Prkra, Prnp, Proc, Prxl2b, Psma4, Psmb8, Pstpip2, Pter, Ptgr3, Ptk6, Ptp4a3, Ptprf, Ptprk, Qprt, Ranbp10, Rasl10b, Rassf8, Rbm24, Rhbg, Rmdn2, Rnf13, Rnf149, Robo1, Rpa1,
Rundc3a, S1pr1, Sc5d, Scg2, Scg3, Scly, Sdc2, Sec14l2, Sec16b, Selenow, Sema4a, Serinc5, Serpina12, Serpind1, Sesn3, Sgms2, Sh3bgrl, Shmt1, Shox2, Sigirr, Slc13a3, Slc1a4, Slc22a7, Slc23a2, Slc25a1,
Slc25a23, Slc26a1, Slc35f1, Slc35h1, Slc39a11, Slc39a4, Slc5a1, Slco2b1, Smco4, Smpd3, Snrnp25, Snta1, Xdh, Spats2l, Spc24, Spink1, Spsb4, Sqle, Stap1, Sub1, Sult1b1, Sumf1, Svil, Szrd1, Taf13,
Tafa2, Tbc1d31, Tcea3, Tert, Thnsl2, Tinag, Tjp3, Tm7sf3, Tmem144, Tmem176b, Tmem19, Tmem25, Tmem82, Tmem86a, Tmem86b, Tmprss2, Tmx2, Tnfaip8l1, Top1mt, Tpcn1, Tpi1, Trh, Tspan12, Tspan31, Ttc23,
Ttc36, Ttc39a, Ttr, Ttyh2, Ube2l6, Ube2r2, Ube2u, Ugp2, Umad1, Vcpkmt, Vtn, WASHC2C, Wdr91, Wfdc2, Zfp750

Down-regulated or lower (400):
Ntrk1, Ankrd40, Pabpc1, Nucb1, Imp4, Acsl1, Proca1, Ppm1m, Tmem134, Cep68, P2ry1, Ttpa, Miga1, Uqcrc2, Tbc1d9b, Tgfbrap1, Adcy6, pc, Cpt1b, Ivd, Zfp703, Cdk18, Fbxo3, Aldh6a1, Gprasp3,
Fabp4, Hip1r, Pitpnm1, Cct2, Ppp2r2d, Pitrm1, Atxn10, Tfb2m, Ccnd3, Ephx2, Nlrp10, Syne3, Fabp3, Galk1, Ddo, Lrrc39, Ppm1k, Celf2, Duox2, Sorbs1, Hsd17b4, Megf9, Crat, Fpr1, Tlr5,
Chchd10, Kcnk3, Adgrv1, Tbc1d20, Bcl2l13, Mgst3, Cavin2, Pdilt, Nap1l1, Ndufs1, Ppp2ca, Cmtm4, Pcp4l1, Duoxa1, Mfn2, Tmem64, Tns1, Hsd17b11, Dcst2, Unc119, Myo5b, Gpat4, Acsm3, Aco2, Mmd,
Dock4, Pigp, Rab34, Kif1c, Nrros, Acot13, Pcsk6, Lpl, Ilk, Reep6, Adamts15, Tmed5, Thrsp, Ucp3, Nutf2, Fam107b, Sowahc, R3hdm4, Cnmd, Sh3bgrl2, Lmo2, Gcdh, Dlec1, Smpdl3a, Gpx4,
Pde3b, Hr, Acad10, R3hdm2, Olig1, Gpd2, Abcc3, Fzd4, Eif4g3, Pdxdc1, Chpt1, Mccc2, Arsb, Cntrl, Mdh2, Dok2, Pltp, Ctse, Cycs, Slc22a23, Slc12a7, Pdha1, Otop1, Picalm, Cmas,
Slc24a3, Mnmip1, Colec12, Lepr, Fitm1, Rdh16, Cyp19a1, H6pd, Laptm4b, Cyp2e1, Ndufaf4, Chchd6, Nmt2, Ebpl, Icmt, Anapc5, Abhd2, Insr, Gpr146, Bckdk, Nudt18, Osgin2, Dlst, Dio1, Ptchd1,
Pnpla2, Hao1, Ppp2r3a, Smad9, Slc25a20, Cers6, Tpm2, Piezo1, Utp18, Sdr39u1, Aldh5a1, Cfap54, Sulf2, Ddah1, Arrb2, Atp9a, Hyal1, Gpr15lg, Elovl7, Acox2, Nln, Ermp1, Limch1, S100a11, Prkd1,
Suclg1, Camkk2, Ipo5, Smarcc2, Hck, Bckdhb, Hp1bp3, Nfkbiz, Gatc, Abhd6, Paqr9, Rassf3, Awat2, Synm, Ptgr2, Nmt1, Idua, Phf19, Vldlr, Ms4a8a, Chp1, Tspyl1, Plpp5, Aatk, Jak3,
Pla2g12a, Tbkbp1, Txnip, Stradb, Elmo2, Idh2, Cfd, Hk2, Eci2, Pfkfb3, Tmem98, Casz1, Prtn3, Mkln1, Cidec, Pfkfb1, Adhfe1, Coro1b, Krcc1, Fev, Lclat1, Polg, Tlcd2, Paqr7, Pank1,
Akr1b1, Duox1, Eif4ebp3, Mcrip2, Mrpl45, Rad51b, Slc9a6, Clybl, Cisd3, Ano2, Ttc3, Tbc1d16, Tmem87b, Arhgef9, Emc8, Arel1, Golm2, Pex11a, Sfxn1, Foxp2, Rgs19, Prkci, Vnn1, Acox1, Agpat1,
Mme, Adig, Wwtr1, Limk1, Suclg2, Iars2, Tln2, Fa2h, Nlk, Pknox2, Prxl2c, Xrcc4, Gprc5b, Mthfd1l, Ces4a, Nlrp12, Efr3b, Ca3, Slc25a10, Alpl, Rufy4, Cd36, Man2a2, Hsd17b2, Decr2,
Glod5, Kdm2b, Chdh, Iqsec1, Hsd17b12, Eci1, Gpr39, Eepd1, Prkce, Zfp423, Tlcd5, Nudt14, Acaa1a, Adap1, Mpp7, Pkp2, Gtf2b, Cpne1, Flot2, Aacs, Slc2a1, Pitpnm2, Rab43, Tgm2, Ddhd2,
Dnajc28, D130043K22Rik, Gpx1, Hsdl2, Fitm2, Or51f1, Ca2, Cab39l, Myo1c, Kbtbd11, Sdcbp2, Fam89a, Phldb1, Hspb1, Ibtk, Gpat3, Cidea, Hsd17b10, Susd1, Dhrs13, Ppm1a, Plin4, Dpp8, Idh3a, KIAA0040,
Polr1b, Tpd52, Cyb5a, Asb3, Fsd2, Htra3, Lman2l, Mprip, Idh3g, Adgrg2, Plekhg4, Tdrp, Mical3, Vps41, Coro2b, Sema4b, Nedd4, Trib3, Tapt1, Sh2b2, Hibch, Fkbp1a, Ier3, Abcc4, Cmtm7,
Fhdc1, Rtf2, Hmgcl, Gal3st1, Map1lc3a, Ankrd22, Snu13, Klhl7, Aplp2, Mlst8, Gstt1, Fbxo31, Tbc1d30, Abat, Mpst, Myo1d, Arsa, KIAA0930, Tmtc2, Sytl4, Actr3, Sptlc2, Galnt2, Prxl2a, Acsf2,
Gpcpd1, Clstn3, Pla2g6, Amotl2, Acadm, Galnt1, Ddb2, Gne, Fmn1, Arhgap4, Klhdc7a, Dusp3, Rad1, Amdhd1, Pdzd8, Treh, Tmcc3, Cfap144, Gde1, Cenpv, Cnst, Tmem120a, Dnajb13, Gnai1, Rnf145

Study: GSE162276
